Organism: Homo sapiens
Source: Enrichr library LINCS L1000 Chem Pert
Set type: genes differentially expressed after treatment with a drug or compound
Resource: https://clue.io/

Up-regulated or higher (16):
- NAXD (NAD(P)HX dehydratase)
- CR2 (complement C3d receptor 2)
- EPPK1 (epiplakin 1)
- CA12 (carbonic anhydrase 12)
- ASAP3 (ArfGAP with SH3 domain, ankyrin repeat and PH domain 3)
- DLGAP4 (DLG associated protein 4)
- FRZB (frizzled related protein)
- DHRS2 (dehydrogenase/reductase 2)
- CBFA2T2 (CBFA2/RUNX1 partner transcriptional co-repressor 2)
- BATF (basic leucine zipper ATF-like transcription factor)
- AKR1C1 (aldo-keto reductase family 1 member C1)
- GZMK (granzyme K)
- ARHGAP28 (Rho GTPase activating protein 28)
- DSG2 (desmoglein 2)
- CLPX (caseinolytic mitochondrial matrix peptidase chaperone subunit X)
- GNB1L (G protein subunit beta 1 like)

Down-regulated or lower (9):
- WASHC3 (WASH complex subunit 3)
- AMDHD2 (amidohydrolase domain containing 2)
- AKAP13 (A-kinase anchoring protein 13)
- COPS7B (COP9 signalosome subunit 7B)
- IDUA (alpha-L-iduronidase)
- JPT2 (Jupiter microtubule associated homolog 2)
- NTRK2 (neurotrophic receptor tyrosine kinase 2)
- TBC1D1 (TBC1 domain family member 1)
- SYNRG (synergin gamma)

Set: CPC019 HT29 6H-BRD-K28800414-10.0
